MET LJP002 MCF10A 6H:BRD-K02123250-001-02-6:2
Homo sapiens, KEA3, L1000FWD kinase drug targets library

Content: genes that change under drugs that target the kinase (L1000)

Genes (465):
ABL1, ACAT1, ADA, ADAMTS1, ADD3, AHNAK2, AHR, AHSP, AIDA, AKAP12, AKAP8L, AKR1B10, AKR1C1, AKR1C2, AKR1C3, ALDH3A2, ALOX5AP, AMIGO2, ANO1, ANOS1, ANXA1, ANXA3, APOBEC3G, AQP3, ARCN1,
ARG1, ARG2, ARID5B, ARL14, ASAH1, ASS1, ATP1B3, ATP2B1, ATP2C2, ATP6V1D, ATP6V1F, ATXN7, AZGP1, BAD, BAG1, BAHCC1, BASP1, BAX, BCL2L1, BEX1, BPI, C5AR1, CALD1, CAMP, CANT1,
CAP2, CASP10, CAVIN1, CBR3, CCND2, CD180, CD24, CD38, CD52, CD59, CD82, CD9, CD99, CDC42EP3, CDH11, CDK2AP2, CDK6, CDKN1B, CDKN2A, CEACAM6, CEACAM8, CFI, CFLAR, CHIC2, CHRDL1,
CISD1, CKB, CLC, CLEC2B, CLEC7A, CLIC4, CNN3, CNPY3, COCH, COG5, COL1A2, COMT, COPA, COX7A1, CPD, CPE, CPT1A, CRABP2, CRISP3, CRYBG1, CSRP2, CST1, CST7, CTDSPL2, CTSE,
CTSO, CTSZ, CXCL5, CYBRD1, CYP1A1, CYP1B1, CYTIP, DAB2, DACH1, DAPK1, DAXX, DEFA4, DHRS2, DICER1, DMXL1, DMXL2, DPT, DPYSL3, DSP, DUOX2, DUSP6, EBP, ECM1, EDNRA, EEF1A2,
EHF, EIF5A, ELOVL5, EMP3, ENO1, ENPP2, EPS8, EREG, ERG, ERGIC2, ETHE1, F2R, F2RL1, FABP4, FBLN5, FBN1, FBP1, FBXO11, FBXO21, FCGBP, FCHO1, FGFR3, FGL2, FHL1, FKBP11,
FLG, FLRT2, FN1, FOSB, FOXC1, FRAT2, FSTL1, FUT9, G0S2, GABRE, GALNT2, GALNT6, GARRE1, GCHFR, GCLM, GDI2, GFUS, GNG11, GOLPH3, GPD1L, GPRC5B, GPX1, GPX2, GPX7, GREM1,
GRIA2, GRN, GSE1, GUSBP11, H2BC8, HAPLN1, HERPUD1, HLA-DMB, HLA-DPA1, HLA-DQB1, HLA-DQB2, HMGB1, HNMT, HNRNPC, HOMER2, HSD17B2, HSPB7, ICA1, IFI27, IFI6, IFIT1, IGF1, IGF1R, IGF2BP3, IGFBP4,
IGFBP5, IGFBP6, IGL, IL11, IL13RA2, INHBA, INHBB, IPO13, IQGAP1, IRF4, IRS2, ISG15, ITFG1, ITGA6, ITM2C, ITPR2, JCHAIN, JUND, KCNMB1, KCNQ1, KDELR2, KIAA0753, KLF4, KLF5, KLF6,
KLHL23, KLK11, KMO, KMT2A, KRT10, KRT15, KRT23, KRT5, KRT6A, KYNU, LBH, LCP1, LCP2, LGR5, LHFPL2, LILRB1, LIPA, LMO3, LORICRIN, LOXL1, LPL, LRIG1, LRRC17, LRRN3, LTBP1,
LUM, LYRM1, M6PR, MAF, MAN1A1, MAP4, MAP7, MAPK13, MAPKAPK2, MARCKS, MEG3, MEIS1, MFAP1, MFAP2, MFHAS1, MICAL2, MID1, MINPP1, MLPH, MMP7, MMP9, MOAP1, MSLN, MSMB, MSMO1,
MT1E, MT1F, MT1G, MT1H, MT1M, MUC16, MX2, MXRA5, MYO6, MZB1, NAV2, NAV3, NCK1, NDRG1, NEB, NEBL, NEFH, NET1, NETO2, NFATC3, NGRN, NID1, NID2, NINJ2, NMU,
NOSIP, NPIPB3, NQO1, NR4A1, NRG1, NRIP1, NT5DC2, NTRK2, NTS, NUCKS1, NUPR1, OAT, OLFM1, OXA1L, P3H2, PBX3, PDCD10, PDE4C, PDE8B, PGF, PI4KA, PIEZO1, PIGT, PITX1, PKM,
PLA2G2A, PLAC8, PLAUR, PLBD1, PLEKHA5, PLEKHM1, PLK1, PLP1, PLXDC1, PLXNB2, PLXND1, PODXL, POLG2, POLR2G, POU2AF1, PPM1H, PPP2R5E, PRAME, PRG2, PRKCZ, PRR11, PRR7, PRRC2C, PRRG1, PSMD4,
PSPH, PTPRN2, PTPRO, PWP1, RAB31, RALGDS, RAP2B, RARRES1, RASGRP1, REEP5, RFC5, RGS1, RGS2, RGS5, RHOQ, RPL38, RPS21, RRAGD, RRBP1, RSL1D1, RXRA, RYBP, S100B, S100P, SCEL,
SCGB2A1, SELL, SEMA3C, SEMA6A, SERPINA3, SERPINB4, SERPINE2, SERPING1, SERPINI1, SETBP1, SFN, SGK1, SH3TC1, SIK1, SIRPA, SLAMF7, SLC16A7, SLC27A2, SLC2A6, SLC39A8, SLC44A4, SLC75A1, SLC7A11, SLC7A5, SLC7A8,
SOX10, SPARC, SPINK1, SPON1, SPRY2, STC1, STC2, STEAP4, STK17A, STXBP2, SULF1, SUV39H1, SYNM, TAC1, TACC2, TAGLN2, TBC1D16, TBC1D31, TCF4, TCTN1, TENT5A, TFF3, TGFBR2, THBS2, TM2D1,
TM2D3, TMEM9B, TMSB15A, TMSB15B, TMT1A, TMX4, TNFAIP2, TOR1A, TRAC, TRAK1, TRAM1, TREM1, TSPAN1, TSPAN7, TSPAN8, TSPYL5, TTF1, TUSC3, TXNIP, UBE2M, UBE3B, UBXN1, UPK1A, UROD, USP34,
UTP14A, VAMP8, VDAC1, VWF, WASF3, WFS1, WNT5A, XBP1, XPO7, YWHAQ, YWHAZ, ZEB2, ZNF217, ZNF292, ZNF423
